Gene list: CPC004 HT29 6H-doxorubicin-10.0
Species: Homo sapiens
Database: Enrichr library LINCS L1000 Chem Pert
Set type: genes differentially expressed after treatment with a drug or compound
Resource: https://clue.io/

Up-regulated or higher (51):
- ERAL1 (Era like 12S mitochondrial rRNA chaperone 1)
- APOD (apolipoprotein D)
- AGER (advanced glycosylation end-product specific receptor)
- NR3C1 (nuclear receptor subfamily 3 group C member 1)
- EID1 (EP300 interacting inhibitor of differentiation 1)
- LPCAT4 (lysophosphatidylcholine acyltransferase 4)
- COCH (cochlin)
- IGFALS (insulin like growth factor binding protein acid labile subunit)
- NTRK2 (neurotrophic receptor tyrosine kinase 2)
- CSDE1 (cold shock domain containing E1)
- HUS1 (HUS1 checkpoint clamp component)
- AHCYL2 (adenosylhomocysteinase like 2)
- BRCA2 (BRCA2 DNA repair associated)
- NUP133 (nucleoporin 133)
- CYP1A2 (cytochrome P450 family 1 subfamily A member 2)
- NPY (neuropeptide Y)
- CDKN2A (cyclin dependent kinase inhibitor 2A)
- CBLL1 (Cbl proto-oncogene like 1)
- ATAD2 (ATPase family AAA domain containing 2)
- CALU (calumenin)
- NOX4 (NADPH oxidase 4)
- ASGR2 (asialoglycoprotein receptor 2)
- ECEL1 (endothelin converting enzyme like 1)
- COPE (coat protein complex I subunit epsilon)
- IER3IP1 (immediate early response 3 interacting protein 1)
- NRF1 (nuclear respiratory factor 1)
- APBA3 (amyloid beta precursor protein binding family A member 3)
- HBB (hemoglobin subunit beta)
- DYNC1LI2 (dynein cytoplasmic 1 light intermediate chain 2)
- TG (thyroglobulin)
- DCAF11 (DDB1 and CUL4 associated factor 11)
- BOLA1 (bolA family member 1)
- IGF2R (insulin like growth factor 2 receptor)
- INF2 (inverted formin 2)
- PHC1 (polyhomeotic homolog 1)
- NKAPD1 (NKAP domain containing 1)
- CA5BP1 (carbonic anhydrase 5B pseudogene 1)
- ADCY9 (adenylate cyclase 9)
- NSUN6 (NOP2/Sun RNA methyltransferase 6)
- CDK10 (cyclin dependent kinase 10)
- DPT (dermatopontin)
- TP53AIP1 (tumor protein p53 regulated apoptosis inducing protein 1)
- APOC4 (apolipoprotein C4)
- DCN (decorin)
- ATP6V0A1 (ATPase H+ transporting V0 subunit a1)
- NR3C2 (nuclear receptor subfamily 3 group C member 2)
- BCKDHB (branched chain keto acid dehydrogenase E1 subunit beta)
- RETSAT (retinol saturase)
- FOXJ1 (forkhead box J1)
- PMM2 (phosphomannomutase 2)
- ARHGAP26 (Rho GTPase activating protein 26)

Down-regulated or lower (113):
ABCF1 ADAM23 ALX3 AMDHD2 ANPEP AP3S2 ARHGAP32 ASIC2 ASPN ATG4B ATP2C1 ATXN7L1 AUP1 AURKA BAIAP3 BCR C12orf43 C2 C6orf120 CA4 CARMIL1 CASKIN2 CASP3 CCDC30 CD63
CDC42EP2 CDK1 CEP290 CHIC2 CLCNKB COL19A1 CREBBP CTRL CYLD CYP27B1 DAXX DDIT4 DEFB1 DMAC2L DNALI1 DNMBP DPP6 DTNA EDNRB EED EGFR EIF2B1 ELAC1 FAM149B1 FBXO9
FDFT1 FFAR3 FGFR2 FKBP4 FOLR1 FTCD GAL GNA12 GNPDA1 GPX7 GRB10 GYS1 HADH HAVCR1 HDAC6 HMGN4 HROB HS3ST1 HSD17B11 HTATSF1 ICAM1 ICAM3 IFNA2 IL4R IQGAP1
JADE2 JMJD6 JPT2 KIF14 KLHL21 LDAH LRRC15 MAPKAPK2 METRN NNT NOP16 NUS1P3 NUSAP1 PCM1 PHGDH PLCB3 PLSCR2 PPAT PPP2R5B PRPF31 PSMD2 PTK2B RAC2 RECK SESN1
SH3BP5 SLC25A14 SLC29A1 SMNDC1 SORBS3 SOX11 STAT5B TASOR2 TCERG1 TP53BP1 USP14 WASHC4 ZNF586
